Organism: Homo sapiens
Source: Enrichr library L1000 Kinase and GPCR Perturbations
Set type: genes differentially expressed after knockdown, knockout, mutation or overexpression of the named gene
Resource: https://clue.io/

Up-regulated or higher (300):
AAK1 ABCC1 ABHD18 ACKR1 ACOX1 ACVR1 ADAMTSL2 ADRA2C AFG2B ANKRD28 AP1G1 AP5Z1 APOA1 ARHGEF17 ARHGEF5 ASB6 ASB7 BAG4 BBS7 BLM BNIP2 BRCC3 C22orf31 C5 C6orf15
CACNB2 CAPG CCDC25 CCDC57 CCHCR1 CCPG1 CD52 CEP162 CEP250 CERNA1 CES1 CFTR CHAF1B CHD4 CHKA CHST12 CHST3 CMTR1 CNOT8 CORT CSNK1D CSNK1G1 CSTPP1 CTSZ DHODH
DHRS2 DHX34 DMBT1 DNAH7 DNASE1L2 DPM1 E2F3 EEF1AKMT2 EFEMP2 ELP6 ENPP1 ENTPD3 EPB41 EPS15L1 ERG ERI3 ERP44 EVPL EXOC7 EYA2 FAM120C FASTKD1 FBXL18 FBXO4 FCGR1BP
FDXR FGF8 FHIT FHL3 FLJ20712 FMO6P FOXI1 FUT6 GATC GGA1 GGA3 GPR132 GPR4 GRB10 GRIN2C GRK1 GRM5 GRTP1 GSC2 GSTM2 GTF2F1 GTF2I GYPE HBP1 HGF
HIVEP1 HLCS HMGCL HOXB9 HP HPR HRH2 HSD11B2 HTR1F ID1 IFT56 IFT88 IGKV1-5 IGKV1D-8 IL20RA IL21 INPP4A INPPL1 INTS8 IQCK JRK KAZN KCNG1 KCNQ1DN KCTD17
KIF25 KIF25-AS1 KLF17P1 LARP6 LARS1 LAS1L LMTK2 LOC100129648 LOC100131510 LOC100294145 LOC220077 LOC399491 LOC79999 LRRC37A3 LRRC42 MAP2K6 MCCC1 MED15 MED17 MED31 MEGF9 MFAP3 MFSD11 MICU1 MIPEP
MMP14 MMP24 MOCS3 MORN1 MOS MPZ MRAS MT1G MTHFR MTRF1 MUC1 MYF6 MYO19 MZF1 NAIP NAP1L2 NBPF10 NCAM2 NCLN NDUFS4 NEUROG1 NIPBL NOS2 NPAS1 NR3C2
NTM NTRK3 OAZ2 OR7C1 OTUB1 PACRG PAIP1 PAPOLG PCDHA2 PCDHB6 PCDHGA8 PEX16 PFDN1 PHF3 PHLDB1 PHLPP1 PIAS1 PIERCE1 PIGR PIPOX PKDREJ PKP4 PLA2G12A PLA2G5 PLAGL2
POLH PPCDC PPID PPP1R2 PPP4R2 PROC PROSER1 PSPN PTGER1 PTGS2 PTPRA QTGAL RABEPK RABGGTA RAI1 RANBP3 RAX RFXAP RGP1 RMC1 RNF185 RNF19B RNF8 RNFT1 RORB
RPH3A RPL13 RPRD1A RPS14 RPS17 RTL8C RUNX1 RXFP3 SAFB2 SAP30L SCAMP1 SCAPER SELENOW SFI1 SFRP5 SHH SIRT5 SLC12A6 SLC13A4 SLC25A4 SLC35H1 SLC4A5 SLC52A2 SLC6A11 SLC6A16
SMA4 SMC5 SMIM14 SMIM2 SMPDL3B SND1-IT1 SOD2 SOHLH2 SOX30 SPATA31C2 SREBF2 SRRT ST6GALNAC5 STAM2 STAT3 SUPT7L SUZ12 SYNGR4 SYT12 TAF7 TEX28 TNFRSF25 TRIM52 TTC21B UBR5
UCP3 UNC93A UQCRC2 USP5 VPS53 VRTN VWA7 WIPI1 XPNPEP3 XRCC5 ZC2HC1C ZCWPW1 ZDHHC11 ZFAND6 ZIC4 ZNF177 ZNF189 ZNF280B ZNF292 ZNF322P1 ZNF324B ZNF358 ZNF484 ZNF675 ZP2

Down-regulated or lower (300):
COL4A4, EEF1A2, RAN, EPHX3, MAP3K14, CMPK1, YIPF4, EREG, TRIM36, ARHGAP11A, TUBA4A, LRPPRC, CELSR3, RABL6, CLDN9, KIF15, ASIC4, GOLGA2P5, GRIK2, CEP350, NCOA2, RAPSN, COA7, ZBTB5, NPY5R,
RRM2, TRMO, ZNF174, E2F5, PAX9, LONP1, RAD51B, ABCD2, ZNF771, RBM34, BHMT2, HLA-DMB, MAGEC2, LRP4, QTMAN, XRCC4, SNX29P2, MEAF6, SENP6, PLK4, STAMBPL1, FABP2, H2BC3, JPT2, TNIP3,
CLCN7, CLCNKB, CCDC181, MYOZ1, PNPLA2, DPF1, RPL37A, MUS81, GABRG3, DOC2A, KAT8, ITGAE, ZNF3, MINK1, CYP7B1, RABGAP1L, NELL1, SYDE1, MRPL4, SLCO1B1, APBB1, CEP97, TFPI2, SCRN3, NRBP1,
GHSR, WWC3, ANKS1B, SMAP1, MAPKAPK5, OGN, FBXO11, MEST, PLCH1, SLC35F5, BSN, SLC39A1, WWC2, LFNG, COLGALT2, PYHIN1, GDF10, MBNL3, GABARAPL3, ABCC10, PNMA8A, YY1AP1, NCOR1, IL6ST, BMP3,
SRF, NDUFAF5, KCNJ13, TSR1, CSNK1G2, PDE4D, SENP3, CCL23, SLC18A1, DST, TAOK2, STAM, ACSL6, EP400, OR3A2, RPS15, LYZL6, NSG2, DMAC2, VCL, POLR2C, NR2C2, NME7, HMG20B, PRDM13,
PRKN, GBX1, NGF, EXO5, NEUROG3, SYNPO2L, FAM163A, ZMYM5, PCBP1, GAL3ST1, ZZZ3, SLC35C1, CENPT, IL22, GLB1L, PLGRKT, CAPN11, ARL14, KPNA3, INTS11, FCF1, TRIM17, RFC3, BUB3, PLA2G7,
KDM4D, LRRC23, CCDC70, TCF12, SP140, SIRPG, MAPKAPK2, ACSL1, NACA2, AGRN, TOX3, ENDOU, NPC1L1, NPR1, CRYGB, DKK2, ZNF207, RECQL5, NAGPA, NKAIN1, TRAF2, MACROH2A1, TIMP1, DR1, SLC66A3,
FYCO1, TRIM3, NAGLU, HS3ST3B1, EXOSC2, SLC2A2, UBXN6, MGC12488, ARFGAP1, SMO, CDC6, EIF5A2, NIF3L1, LINC00597, PAQR5, MEF2D, ADH6, ATXN3, SLC4A2, CADPS, TAF4B, MYCL, C14ORF56, DHX15, TSR3,
TM9SF3, CTCF, PTAFR, PPIAL4A, LOC729799, SLC17A3, TRPV5, RPL7, HNMT, RNF32, ZCCHC8, TBXT, TOLLIP, ZWINT, KLHL29, NAP1L4, SLC1A4, POLR2E, PPP2R5C, USP9Y, BLZF1, TIMM10B, TYRO3, ARHGEF11, ZFTA,
PIP5K1C, DHX58, IKBKB, CDCA3, NRG1, C2orf72, MAGEA11, MAP3K9, ZNF613, COA1, FBXO22, APOBEC3A, AKIRIN2-AS1, KL, CLEC4A, HSD17B14, GTF2F2, RPRD2, CCDC88C, CLK2, CAMK4, MFAP4, SUMO1, DDX47, TXLNG,
ABHD6, CDY1, RAB1A, GAS1, TTC12, PGP, HNRNPDL, SUN1, MRPS28, CPNE6, P2RY10, ZNF480, NIN, GPR135, SRRM1, PYGO1, PRPF31, AASS, MUC6, GALT, HAVCR1, GPS2, CDK2AP2, RPS8, PITX2,
NME1, CCT5, SCN7A, CD247, BIN1, RPS9, NSUN5, FIRRM, ZBP1, NDUFA9, LGALS14, PPM1B, ZNF254, METTL13, GID8, KAT2B, MYOT, SNPH, RHOC, RWDD1, PHLDA3, CDC123, THAP3, TTK, SIGLEC8

Set: CACNA1D knockdown 96h PC3
